Organism: Homo sapiens
Source: Enrichr library LINCS L1000 Chem Pert
Set type: genes differentially expressed after treatment with a drug or compound
Resource: https://clue.io/

Up-regulated or higher (54):
PHGDH, XPNPEP2, CDT1, ARHGAP12, ITGA8, AOX1, ABCA1, IDS, PTK2B, EP300, LAMA4, FOXC2, PPWD1, AASS, ARID4A, NR3C1, HDC, TMCO1, ANK1, LOXL1, CCL5, OAS1, CDHR1, APOC4, NREP,
WNT6, CASKIN2, SYNGR3, EHMT1, POLD4, CREB3L1, HSPH1, B3GALT1, ANKRD12, DMAC2, BSPRY, DICER1, CLN3, DDB1, ERLIN1, HSP90B1, KLHL35, IGHM, INAVA, CENPC, MYO10, CEP97, PMAIP1, CMAS, ZNF586,
DDX19A, GATA3, GORASP2, MELK

Down-regulated or lower (29):
- ADRA1A (adrenoceptor alpha 1A)
- ATOSB (atos homolog B)
- ATP2B1 (ATPase plasma membrane Ca2+ transporting 1)
- ATP8B2 (ATPase phospholipid transporting 8B2)
- CACNG4 (calcium voltage-gated channel auxiliary subunit gamma 4)
- CACNG5 (calcium voltage-gated channel auxiliary subunit gamma 5)
- CASP10 (caspase 10)
- CCKBR (cholecystokinin B receptor)
- CCNC (cyclin C)
- CDC25A (cell division cycle 25A)
- CHML (CHM like Rab escort protein)
- COL4A3 (collagen type IV alpha 3 chain)
- CSGALNACT2 (chondroitin sulfate N-acetylgalactosaminyltransferase 2)
- CTRL (chymotrypsin like)
- CYB5R2 (cytochrome b5 reductase 2)
- FMO2 (flavin containing dimethylaniline monoxygenase 2)
- GOLGA1 (golgin A1)
- HADH (hydroxyacyl-CoA dehydrogenase)
- HNRNPL (heterogeneous nuclear ribonucleoprotein L)
- HTR2C (5-hydroxytryptamine receptor 2C)
- HTR3A (5-hydroxytryptamine receptor 3A)
- IPO9 (importin 9)
- LSM14A (LSM14A mRNA processing body assembly factor)
- MAPKBP1 (mitogen-activated protein kinase binding protein 1)
- QTGAL (queuosine-tRNA galactosyltransferase)
- RETREG2 (reticulophagy regulator family member 2)
- SHTN1 (shootin 1)
- SPAG7 (sperm associated antigen 7)
- STAP2 (signal transducing adaptor family member 2)

Gene list: CPC004 HCC515 6H-ch 55-10.0
